Silenced gene: FAM83G
Species: Homo sapiens
Database: CM4AI KOLF21J CRISPRi Gene Perturbation Atlas, Harmonizome

Up-regulated genes (213):
SMCO1, KCNN4, GLUD2, CCDC6, TMEM72, GPR26, NTNG2, MS4A4A, ELOVL3, GLYCTK, MAB21L3, TNFRSF19, GPR151, PPP1R27, PCDHAC2, ASAH2, CDKN2A, AADACL3, TPPP3, HDC, GPX5, FPR1, TSPAN19, LIPJ, PSEN2,
HLF, LCN12, LRG1, ACER1, TAS2R40, CHIT1, C7, NLRP9, SOX13, GALNT15, CLEC14A, DCAF8L2, C2CD4A, AQP6, DEXI, SFTPD, NT5C1A, DUSP29, TANGO6, FCSK, ETV3L, WDFY4, CHRNG, FBXO40, H2BC1,
CSTA, ZGPAT, TMEM63A, EPGN, VCX3A, LY6H, C2orf66, TMEM82, STAP1, SERPINB8, BTNL9, S1PR1, OLIG1, DYNLRB2, TAFA4, SGCA, POTEI, C17orf107, PROC, NRN1, PDCD1, DIXDC1, PITPNM3, ANGPTL3, NRGN,
SRCAP, PTPN23, VPS9D1, NIM1K, PCDHB6, TRIP11, CST11, CYBB, SLC35B1, GNRHR, BTC, LST1, BNC2, APOF, LRRC71, TEX12, LYVE1, LOC124909439, CCR4, MATCAP2, OASL, CILK1, CDHR5, TIGIT, SLC39A3,
CTSS, DPEP2, CD274, CTF1, SLC22A11, PADI1, ANP32E, COL6A5, RAD50, H3C13, GHRH, KCNJ8, VMO1, DMTN, MAGEA8, TDRP, LTA, GEMIN7, CFAP126, GATAD1, RAMP1, SIN3A, PSMD2, CHRNA1, TSNAXIP1,
FGD4, PRSS21, RHOXF2B, ADCK2, ZNF540, RBM5, SLC7A4, ID4, KANSL1, CCDC125, SHQ1, CCDC116, LRRC25, TCIM, CPO, EVPL, VSIG2, SLC9A6, PATL2, CBX8, ITLN1, HGF, RCOR3, ABCA4, RAB28,
KIAA1755, INHBC, ADIPOR2, ZFYVE1, CCDC158, USP7, ORMDL1, SDSL, NTN5, MRI1, SLC41A1, POLR1A, SIRT4, NCF1, RGR, MEIOSIN, THPO, GABRA6, BRCC3, RGS8, DNASE1L2, PRG2, CCN6, WDFY3, RAX2,
GRK4, LRTM3, IRF5, SMPDL3A, ADAM20, PAX6, SNX31, EDAR, CLVS2, CCNI2, MCM3AP, XRCC4, TTC12, ABHD8, SLC2A2, C1QTNF9B, MTMR3, CLPTM1, AK6, PLA2G12B, ACKR5, LVRN, PCDHB10, CDKL4, VGLL1,
OLR1, IFNL3, CHRDL2, HBE1, SLC30A2, EDDM3A, TBC1D21, RAB44, SLC22A13, NCAM2, HMGCLL1, AFMID, TMEM100
